Set: Fenoprofen
Species: Homo sapiens
Database: Enrichr library LINCS L1000 Chem Pert Consensus Sigs
Set type: genes differentially expressed after treatment with a drug or compound
Resource: https://maayanlab.cloud/sigcom-lincs/#/Download

Up-regulated or higher (242):
ATP2A2 IFI44L LRIG1 NEFH SLC38A1 GALNT3 TLE4 DNASE1L3 ZNF106 PRPF8 SCUBE2 ACAA1 REG3A ADA2 NAMPT S100A8 BAG3 FSD1 TMPRSS11E NINL KRT15 NPY YME1L1 RAPGEF5 TM4SF1
F2RL1 CALML3 S100A12 CCNE1 GSTA4 TENM3 TTC39A XCL1 WDR37 UCHL1 PLEKHM1 S100A9 CLTB DIP2C TBC1D31 PITX1 COX7B CEMIP2 MNDA ADGRL2 SCG5 TIAM1 COL4A5 SRD5A1 PDLIM2
MAPK6 SCG2 COL1A2 C2CD5 HIRA SLC24A3 JUP SERPINB3 ICAM1 REG1A BID LYZ PPL ZZEF1 COL1A1 CD55 HSPA1A ADGRA3 MGP TUBB2A ESR1 CD93 PMEL IGSF1 THBD
RHOBTB3 SPINK5 PERP MX1 MB BNC2 COL6A3 PCGF2 KRT18 CFD RBP1 NOVA1 RNF128 IFIT1 IL1RN MAP7 MYOM2 TGM1 ELANE RCOR1 SPEN SRPX PI3 UPP1 ARMCX2
MYO5C DCTD PLAGL1 SFRP1 SNX4 CXCL8 DCT FCER1A ZNF185 TBPL1 DCN CTNND1 KLHL41 CRNN DSG3 PRKX S100A7 PAFAH1B1 BCL2A1 CXCL12 KYNU ZNF706 MYOF DHCR24 COL14A1
DHRS2 PLAC8 DUSP5 BTBD3 CRABP2 GOLGA8A GAL PDZRN3 CACNA1A PTGS2 SLPI FASTKD5 TRIM29 ATP6V1D NXN LUM LDB3 TSPAN13 IGFBP5 REG1B CKM ESRP1 STMN2 CELSR2 PROM1
CDH1 NSG1 KLK6 MSL2 USP13 HMG20B SOSTDC1 ANPEP GRK5 COL6A1 PEG3 FNBP1L CRISP3 COL3A1 STAM MYCL TBC1D9B MFAP4 SLC46A3 NNT DPP4 TPSAB1 HDDC2 ATP8A1 APBB2
COBLL1 STC2 TACSTD2 KMT2A APOA1 GREB1 MYL2 CLIC3 TCF21 BEX4 FCN1 NR3C1 NID2 PRP4K GZMB CLEC2B TYROBP RRP8 HPGD SPINT1 KLK13 CLCA4 TXNDC9 LRP8 CTSG
FABP5 UGT2B28 PAN2 FN1 SVIL IGF1 MAMLD1 FCER1G ACAA2 FBXO21 CAPN3 EFHD1 PRKAR2B TPD52L1 TIMM8B SGK1 AKR1B10 SUSD4 RUFY3 KAZN PHKA1 SERPINB4 ISOC1 DICER1 PLXNC1
UBE2G1 CYP4B1 KRT7 SOX11 PBX1 S100A14 ABLIM1 ZDHHC11 PROS1 DTX4 ABAT COL6A2 ARHGEF7 GCH1 TYRP1 DLK1 MAPT

Down-regulated or lower (246):
ABCC3, ACOT9, ADAM28, ADAT1, ADIRF, AGR2, AIDA, ALDH1A3, ALDH1L1, AMIGO2, APOD, APOL1, APOLD1, AQP9, ARFIP1, ARID5B, ARNT2, ASB9, B9D1, BAD, BANK1, CA12, CAV1, CAV2, CAVIN3,
CCL20, CCN2, CD58, CD81, CDC14B, CDK14, CDK6, CEMIP, CETN2, CFH, CHL1, CHN1, CHST1, CLNS1A, CNN3, COMP, CP, CREBL2, CRLF1, CSPG5, CTSK, CTSO, CXCL14, CYB5B, DAP,
DCUN1D4, DDAH1, DIPK1A, DKK1, DKK3, DNAJA3, DNAJC12, DOCK4, DRAM1, DYNLT3, E2F2, EIF1AX, EIF3D, ELF5, ELOVL5, EMX2, ENC1, ENO2, EPS8, ERAP1, EXOSC4, FADS1, FADS2, FAM149A, FCRL2,
FDPS, FEZ1, FGGY, FILIP1L, GC, GFAP, GLO1, GLUL, GPM6A, GPR88, GRAMD2B, GRIA1, GSAP, GTPBP8, HEY1, HMGB1, HNMT, HOXB13, HOXB6, HOXC10, HPRT1, HSPA13, IDO1, IFNAR1, IFT27,
IL1A, IL20RA, IL7, ILK, INPP4B, ITGA6, ITGA8, ITGB1BP1, ITGB4, KCNN4, KCTD12, KLF2, KLHL7, LAMC2, LPAR1, LPIN2, LPL, LTBP1, LYPD1, MAOB, MDK, MET, MLF1, MMD, MMP10,
MMP9, MNAT1, MOXD1, MSLN, MSMB, MSX1, MT1M, MUC5B, NFE2L3, NME7, NR2F6, NUPR1, NUSAP1, NVL, OSBPL10, OSBPL3, P4HTM, PAEP, PAH, PAK1, PCK1, PCK2, PCTP, PDE4B, PIN1,
PKM, PLA2G5, PLEKHB1, PLEKHS1, PLPP1, PLPP3, PLPPR1, PLPPR4, PMEPA1, PNMA2, PPP2R5E, PPP3CA, PRDX4, PRKACB, PRKAG2, PRPS2, PSPH, PTGES, PTPRO, PTPRZ1, RAB14, RAB27A, RAMP1, RARRES2, RASGRP3,
RBBP7, RBM3, RNF5, RNPS1, RPL36AL, RUBCNL, S100A2, S100P, SALL1, SAT1, SCRG1, SDC4, SEL1L3, SERPINA5, SGCB, SGCE, SHMT2, SLC12A2, SLC17A9, SLC25A6, SLC39A8, SLC44A4, SLC47A1, SMC1A, SNAP25,
SNX13, SORBS2, SOX9, SPINK1, ST6GALNAC2, STK17A, SULF1, SULT1C2, SWAP70, SYT1, TAGLN2, TANK, TGIF1, THY1, TIMP4, TLR4, TMC5, TMEM106C, TMEM176B, TMEM231, TNFAIP6, TNFRSF10B, TNIP1, TOB1, TPGS2,
TRAF5, TRAM1, TRIM2, TSC22D1, TSPAN1, TXNIP, UBE2B, VDR, VEGFA, VOPP1, WASHC4, WDR45, WDTC1, WEE1, WFDC2, WWP2, ZBBX, ZBTB38, ZMYM2, ZMYND10, ZNF395
